BRD-K10540354
Homo sapiens, Harmonizome dataset LINCS L1000 CMAP Chemical Perturbation Consensus Signatures

Set type: small molecule perturbation
Association: gene-small molecule associations by differential expression of gene following small molecule perturbation
Measurement: gene expression by L1000 assay

Increased expression (324):
NRBP1, REEP5, COL4A2, NCDN, BYSL, ATP8A2, U2AF2, ADAM23, ZNF391, FOXE1, EXT1, TMEM39B, EDF1, VAC14, STK10, CDH13, SMR3A, FFAR3, MS4A2, PPP2R1A, FOXD3, MRPL24, ZSCAN9, NOX3, SURF2,
JUNB, CDHR5, TBC1D29P, RASA1, KCNA1, CALM3, TES, OGDH, ST3GAL4, PTMA, LHCGR, KISS1, UBE2D4, CLDN6, BCAT1, ZXDB, EXOSC5, CYP11A1, GPR15, CCNJL, TFE3, CAMK1G, TNNI3K, TNS3, BDH1,
HIC1, PCDHA6, GPR25, CHRM3, NDST1, BFSP2, TXNL4B, PPP1R11, MTMR7, TMEM59L, CADPS, B3GALT1, CNR1, ZYX, AMPD1, GLP2R, ZNF780B, MAP3K9, UBTF, RPL12, ATRNL1, FKRP, KCNJ10, BTF3, RABIF,
RBMY2FP, MCF2, TEAD4, GPX5, GSC2, GALNT10, SCN7A, FXN, PIK3R2, ZNF174, SERBP1, COQ6, CNBP, TPI1, RGS3, MTERF4, PITPNM3, SRY, GIPR, CELSR3, DSCR4, H2BC17, TUBB6, GRM7, ANXA6,
UNG, EFNA2, TNP2, PCDHGC3, H3-4, SLC4A10, IL9, ADAMTS7, GPR31, SPRY4, EFCC1, KCNIP1, ZNF81, KLHDC8A, CST2, CYP2A6, FOXD2, ALKBH4, CHRNA4, GRWD1, HNRNPAB, NDOR1, ROBO4, DCC, APOBR,
ALDH7A1, HSD17B8, MYL9, LPO, FOXH1, SCN1B, DNAJC7, ZNF480, CDC42EP1, ARF1, TGFB1I1, SPO11, ZNF549, DTYMK, DPPA4, ITGA9, GPR176, HSD11B2, FKBP1A, SNRPA, EHMT1, CCND2, DKK3, NPVF, RFPL1S,
SYMPK, GPR88, MAPK8IP1, PEA15, CER1, ZNF41, SLC2A4RG, PLEKHO1, TAF1A, MCHR1, RHOBTB2, NHERF2, ASCL2, NID1, ZNF674, OR2J3, ZNF682, SLC24A2, GRID2, MBTPS1, EIF2B3, CAPN15, FLNA, ESRRB, EHMT2,
CD74, FOXRED2, GANAB, ANGPT1, RHOA, CZIB, LILRA1, NR5A1, DRG2, FGF21, OR2J2, LAMC3, IL4, VENTXP1, SLC10A2, GRIK3, CYP4A11, ABCC8, IFNA8, SHMT1, COG4, WDR74, CHRNE, TACO1, ATXN3L,
LBX1, PAX1, PAQR5, VASP, AUNIP, TNFRSF17, IFNA1, PEX5L, APRT, EMD, RFX1, PTH2R, FRMPD1, LGALS2, POU3F3, MLLT1, ARMC7, NPPA, CHST11, CST5, STRN4, RXRG, GCM2, ADISSP, PSMD5,
DDX17, MUC7, URM1, SOX18, PLEKHH3, COX4I1, ERI3, MLXIPL, SLC8A1, BPESC1, GPR68, RRP15, CCDC88C, TUBB2A, GLRA1, SHH, TPX2, HCRTR1, TBCA, LINC00623, SAA3P, MGAM, PSMB2, TRPC5, CFHR5,
TP53, FGF22, DIRAS2, KIAA1549L, PRMT1, MYF5, GSTM5, KCNC4, TAC1, MLN, MCL1, TLR8, PDPR, PTPRJ, HNRNPU, CNPY3, PHF24, SCRT1, TAS2R7, TSPAN2, MLNR, LRRTM4, OR2F2, ARAP3, GS1-600G8.3,
SLC9A3, LPAR4, PRKAR1B, RCVRN, BMP8B, CPNE6, TBCE, BEGAIN, GLI2, VAV2, GOSR2, SMYD5, PAX4, TLL2, P2RY2, RPS6KA4, DOT1L, EPHB1, DENND2A, MRPL19, LMO1, FAM131B, HDHD3, HTN3, PDE12,
PSMF1, HTR3B, C8orf33, HCN4, RNF25, ZNF544, DDX56, UBAP2L, CNTN6, SMR3B, ARHGEF3, PDLIM7, FEZF2, CHRNB3, LHX2, EZH2, HOXC13, GNA14, CLCA3P, KRTAP2-4, LINC01278, ST8SIA2, IRAK3, MEF2D

Decreased expression (230):
DDIT3, TMEM131L, BECN1, MAN2B1, RARRES1, USP20, PDHX, IL1R1, AFTPH, NFAT5, EHF, TBC1D8B, ZC2HC1C, LTBP1, KRR1, RAB27A, ENPP1, KRT15, OCA2, PSME4, CDK8, MPHOSPH10, ALDOC, PARP16, MMP7,
BCKDHB, TMEM45A, SASH1, GRAMD1C, WSB1, PECR, ADAM9, CAT, TMEM231, CSPP1, SLC35E3, MS4A5, GALNT1, WDTC1, GABRP, ABCC5, ELF5, FAM171A1, MAP9, GMCL1, TRAF6, SSH3, CCL17, IDE, CFAP69,
FAM174B, PLEKHA1, DRC9, UTP3, FGA, DUSP22, MBNL2, PCMT1, ZDHHC13, GPR137B, CLGN, BRAF, COPZ2, ANXA7, RGP1, RAB13, BCORL1, BBS4, UEVLD, RHOQ, LRRC40, BIRC3, SLC39A6, DCP1A, TMEM47,
CROT, BCL6, RNF6, INSR, VPS54, PROS1, ANXA4, DCUN1D1, SNCAIP, FGB, FADS1, DYNC2LI1, SEC24B, PER2, MYO6, PDGFRL, FOXJ1, ACSL3, PRRG1, MCF2L, BACH1, SLC37A1, CYFIP2, RFX3, ALOX5,
CSNK2A2, ABCA5, VAMP7, RRAGD, LAMP2, ANXA11, CRTAC1, KLHL27, MITF, IQCK, DNAH7, WBP1L, NDST2, BMERB1, MMP1, PRSS23, RSRC1, HSD17B12, LEF1, RFPL3, SLC24A1, SPA17, RCAN1, KLF9, IL13RA1,
PDK3, CEP104, PGRMC1, SRI, HOXC6, MIPEP, CPD, TEAD1, TMF1, WNT2, FAM149A, TUT7, STEAP1, BCKDHA, PEX12, LRP2BP, SRP54, CMTM6, HSPA14, USP16, HSPA4L, UFL1, PALLD, RUFY3, RNFT2,
BTBD1, CPOX, MON2, CX3CL1, ZMYND10, SAP30, MDM2, BCL2L11, CHMP2B, SLC35D2, RCN2, SYT11, APH1B, SOD2, LRBA, ZBTB43, PDPK1, CPNE3, ALOX15, TMEM106B, LOC155060, UBL3, TESK2, AMPD3, EYA1,
OFD1, DCAF13, CIB1, USP14, NEIL1, ATP7A, THOC2, PRRG4, LRP4, DNAI7, PDE8A, ZNF562, CDK2AP1, TNFAIP3, KYNU, MAGED1, CCDC25, PCYOX1, LYRM1, IFNAR2, WIPI2, CBR3, PPIG, USP47, PDIA5,
PHF21A, SOBP, VPS33B, NUDT6, LDLRAD4, MTUS1, S1PR1, CHAF1B, POFUT2, GRK3, COQ10B, TASP1, EVI5, OXCT1, THBD, PIK3C2B, COQ3, TACSTD2, SC5D, CYP1B1, BCCIP, BAMBI, PDE9A, PDSS2, CTBS,
NME5, MTMR1, BBOF1, FKBP1B, NFKB1
